Gene list: Following Knock-Down Erna 06347 Post-Stroke GSE136405 1
Species: Mus musculus
Database: Enrichr library RNAseq Automatic GEO Signatures Mouse
Study: GSE136405
Set type: genes differentially expressed between conditions of a GEO RNA-seq study

Up-regulated or higher (250):
A830018L16Rik Abcb7 Acvr1c Adam22 Adcy1 Adgrl3 Agtpbp1 Akap11 Akap6 Akap9 Akt3 Ank2 Ankib1 Ano3 Apc Arap2 Arhgap5 Atm Atp2b1 Atp2b2 Atp8a2 Atrx B3galt2 Bbs9 Bicd1
Birc6 Bltp1 Bmpr2 Bri3bp C1ql3 Cacna2d1 Cacnb4 Cadm2 Cadps Camk4 Carf Cbx5 Ccdc107 Cdh12 Cdh8 Cep290 Chml Clasp2 Cntn1 Cog5 Creb1 Dcp2 Dennd1b Dgkb Dgki
Dmd Dmxl2 Dok6 Dpp8 Dpysl2 Dst Dync1h1 Dync2h1 Edil3 Eif5a2 Elapor2 Elp6 Epg5 Epha4 Erbb4 Fam120c Fam81a Fat3 Flrt2 Fmn1 Frrs1l Fut9 Fzd3 Gabrb1 Gabrb2
Gabrg2 Galnt13 Gcc2 Glcci1 GM10040 Gm10288 Gm14288 Gm28635 Gm38393 Gm3883 Gm4202 GM9864 Gmps Gpr26 Gprin3 Gria3 Grin2a Grin2b Grm3 Grm5 Grm7 Gucy1a2 H1f1 H2bc18 Hcn1
Heatr5b Hectd4 Herc2 Il1rapl1 Ipo8 Irs1 Itgb8 Itpr1 Kcna2 Kcna4 Kcnb2 Kcnd2 Kcnh5 Kcnh7 Kcnma1 Kcnt2 Kcnv1 Kif16b Klhl28 Lifr Lmbrd2 Lmtk2 Lnpep Lrba Lrp1b
Lrrc17 Lrrc7 Lrrk2 Macf1 Man1a2 Map1b Marf1 Mdga2 Mib1 Mmp16 Myo5a Nalcn Nbas Nbeal1 Ncam2 Ncapd2 Nf1 Nfib Nipa1 Nlgn1 Nlgn3 Nlk Nr2c2 Nrxn1 Nsd1
Olfm3 Opcml Pak3 Pak5 Pank3 Pcdh10 Pcdh11x Pcdh20 Pcdh9 Pcdhb16 Pcdhb19 Pclo Pds5b Pgap1 Pgm2l1 Pgr Plcb1 Plcxd2 Ppm1k Ppp1r9a Prex2 Prkcb Psd3 Ptpn4 Purb
Ralgapa1 Reps2 Robo2 Rorb Rpgrip1l Rpl35rt Runx1t1 Ryr2 Sacs Scaper Scn1a Scn2a Scn2b Slc12a6 Slc16a7 Slc24a2 Slc39a10 Slc8a1 Slitrk1 Slitrk2 Slitrk4 Smarca1 Sntg1 Snx13 Sorl1
Spag9 Sptbn1 Strbp Taok1 Tasor Tbc1d32 Tbck Tbl1xr1 Tenm3 Tlcd4 Tln2 Tmed2b Tmem106b Tmem170b Tmf1 Tmod2 Tnks2 Tppp Trim23 Trim37 Trpm3 Trps1 Ttbk2 Ttc3 Ttll7
Tulp4 Ube3a Ulk2 Unc80 Usp32 Usp9x Utrn Uty Vps13a Vps13b Vps13c Vps13d Wdfy3 Wdr31 Wdr7 Wnk3 Xkr4 Zbtb44 Zc3h12b Zdhhc21 Zeb2 Zfp101 Zfp638 Zfp644 Zkscan16

Down-regulated or lower (250):
2310061I04Rik, A2m, Ackr1, Adam15, Adrm1, Anp32b, Anxa11, Ap1s1, Por, Arhgap33, Arl8a, Arpc2, Arrb2, Arrdc2, Atat1, Atn1, Atp1b2, Bag3, Begain, Bex3, Bkgd, Brms1, Cacng7, Capzb, Carmil2,
Ccdc97, Cd63, Cd68, Cdk11b, Cdk5r2, Cdkn1a, Celf5, Cherp, Cish, Cldnd1, Clip3, Cmip, Cnn3, Cntfr, Col4a1, Col4a2, Coro2b, Coro6, Cotl1, CR974586.1, Crtc2, Ctdnep1, Ddit3, Ddit4, Ddx47,
Dlg4, Dlgap4, Dynll2, E2f4, Efna3, Ehd2, Eif1, Eif1ad, Eif3b, Eif3f, Elmo1, Emd, Erdr1x, Ezr, Fam163b, Fam219a, Fam50a, Fam98b, Fbl, Fbrs, Fkbp5, Fmnl1, Foxg1, Foxp4, Fus,
Gadd45b, Gar1, Rgs16, Gfap, Gins2, GM11518, GM15662, Gm28438, Gm28661, Gm29216, Gm44911, Gm5641, Gng3, Gsg1l, Gsk3a, Hepacam, Hirip3, Hmga1, Hmgb2, Hmgn5, Hmox1, Hnrnph3, Hspa1a, Hspa1b, Hspe1,
Hsph1, Ifrd1, Ina, Itga5, Kcnc3, Kdm6b, Klhdc3, Lars2, Lgals1, Llph, Lypla2, Map7d1, Mapre3, Mark4, Max, Maz, Mbd6, Med15, Mef2d, Mgat4b, Mrps34, Msn, mt-Atp6, mt-Atp8, mt-Co1,
mt-Co2, mt-Co3, mt-Cytb, mt-Nd1, mt-Nd2, mt-Nd3, mt-Nd4, mt-Nd4l, mt-Nd5, mt-Nd6, Mt2, Nabp2, Niban2, Nlgn2, Sf1, Nrgn, Nupr1, Pabpc1, Pcbp1, Pcbp2, Pcdhga8, Pcgf2, Pdlim7, Pdrg1, Peg10,
Pfdn2, Pfn1, Phf5a, Phlda1, Pianp, Pim2, Pin4-ps, Plbd2, Plppr2, Ppp1r15a, Ppp1r18, Ppp1r1b, Ppp2r2a, Prmt1, Prr12, Prr36, Prrc2a, Prrt1, Psenen-ps, Ptms, Ptx3, Pxn, Rab7, Rem2, Rfng,
Rgma, Ripor1, Rnf10, Rnf126, Rnh1, Rpl14-ps1, Rpl35, Rpl36a-ps2, Rps6-ps4, Rraga, Rrbp1, Rtn4rl2, Safb2, Samd14, Samd4b, Sbds, Sbno2, Scaf1, Scamp3, Scrt1, Scrt2, Sf3a2, Sf3b4, Sfxn3, Sh3bp2,
Sh3gl2, Slc25a23, Slc3a2, Slc6a8, Slc7a5, Slc7a8, Smap2, Sncb, Snrpd3, Spns2, Srsf4, Stac2, Stmn4, Stx1b, Sugp1, Syn1, Synpo, Syp, Taf15, Tamalin, Tbkbp1, Tceal5, Tfe3, Tgm1, Thy1,
Tlcd3b, Tmed9, Tnfrsf12a, Tnfrsf1a, Tox2, Tppp3, Trp53, U2af1, Ubald1, Ubb, Ube2s, Ucp2, Vamp2, Vasp, Vgf, Vim, Wbp11, Zfp362, Zfp385a, Zfp574, Zfp703, Zmiz1, Zmiz2, Sp2, Zyx
